LJP008 A375 24H-(+)-JQ1-3.33
Homo sapiens, Enrichr library LINCS L1000 Chem Pert

Set type: genes differentially expressed after treatment with a drug or compound
Resource: https://clue.io/

Up-regulated or higher (91):
- ABCG1 (ATP binding cassette subfamily G member 1)
- AKR1B10 (aldo-keto reductase family 1 member B10)
- AKR1C1 (aldo-keto reductase family 1 member C1)
- AKR7A2 (aldo-keto reductase family 7 member A2)
- AKR7A3 (aldo-keto reductase family 7 member A3)
- ALDH2 (aldehyde dehydrogenase 2 family member)
- ALDOC (aldolase, fructose-bisphosphate C)
- AMFR (autocrine motility factor receptor)
- ATP6V0D1 (ATPase H+ transporting V0 subunit d1)
- BBLN (bublin coiled coil protein)
- BNIP3 (BCL2 interacting protein 3)
- BNIP3L (BCL2 interacting protein 3 like)
- BTG2 (BTG anti-proliferation factor 2)
- CALM1 (calmodulin 1)
- CAMK2N1 (calcium/calmodulin dependent protein kinase II inhibitor 1)
- CAV2 (caveolin 2)
- CCDC85B (coiled-coil domain containing 85B)
- CCDC92 (coiled-coil domain containing 92)
- CCNG2 (cyclin G2)
- CD24 (CD24 molecule)
- CD81 (CD81 molecule)
- CD9 (CD9 molecule)
- CKB (creatine kinase B)
- COL14A1 (collagen type XIV alpha 1 chain)
- CRIP2 (cysteine rich protein 2)
- DDIT4 (DNA damage inducible transcript 4)
- DKK3 (dickkopf Wnt signaling pathway inhibitor 3)
- EEF1A2 (eukaryotic translation elongation factor 1 alpha 2)
- EFNB2 (ephrin B2)
- ENAH (ENAH actin regulator)
- EPHA3 (EPH receptor A3)
- EPHX1 (epoxide hydrolase 1)
- EZR (ezrin)
- FLRT2 (fibronectin leucine rich transmembrane protein 2)
- FOXN3 (forkhead box N3)
- G6PD (glucose-6-phosphate dehydrogenase)
- GALC (galactosylceramidase)
- GPX2 (glutathione peroxidase 2)
- H1-2 (H1.2 linker histone, cluster member)
- H2AC6 (H2A clustered histone 6)
- H2BC12 (H2B clustered histone 12)
- H2BC12L (H2B clustered histone 12 like)
- H2BC5 (H2B clustered histone 5)
- H2BC6 (H2B clustered histone 6)
- H2BC7 (H2B clustered histone 7)
- H4C8 (H4 clustered histone 8)
- HHEX (hematopoietically expressed homeobox)
- HIP1R (huntingtin interacting protein 1 related)
- ID1 (inhibitor of DNA binding 1)
- ID2 (inhibitor of DNA binding 2)
- IFI44L (interferon induced protein 44 like)
- IFI6 (interferon alpha inducible protein 6)
- ITGA6 (integrin subunit alpha 6)
- KDM3A (lysine demethylase 3A)
- LBH (LBH regulator of Wnt signaling pathway)
- LCN2 (lipocalin 2)
- LGMN (legumain)
- LTBP1 (latent transforming growth factor beta binding protein 1)
- MAP4K4 (mitogen-activated protein kinase kinase kinase kinase 4)
- MLXIP (MLX interacting protein)
- MYO6 (myosin VI)
- NEBL (nebulette)
- NQO1 (NAD(P)H quinone dehydrogenase 1)
- NTRK2 (neurotrophic receptor tyrosine kinase 2)
- PCDH9 (protocadherin 9)
- PDPK1 (3-phosphoinositide dependent protein kinase 1)
- PEG10 (paternally expressed 10)
- PLAGL1 (PLAG1 like zinc finger 1)
- PPP3CA (protein phosphatase 3 catalytic subunit alpha)
- PRKAR1A (protein kinase cAMP-dependent type I regulatory subunit alpha)
- PRKAR2B (protein kinase cAMP-dependent type II regulatory subunit beta)
- PRSS3 (serine protease 3)
- RASSF2 (Ras association domain family member 2)
- RGS13 (regulator of G protein signaling 13)
- S100P (S100 calcium binding protein P)
- SELENOP (selenoprotein P)
- SERPINE2 (serpin family E member 2)
- SQSTM1 (sequestosome 1)
- STXBP1 (syntaxin binding protein 1)
- TCF4 (transcription factor 4)
- TCL1A (TCL1 family AKT coactivator A)
- TFF1 (trefoil factor 1)
- THBS4 (thrombospondin 4)
- TM7SF2 (transmembrane 7 superfamily member 2)
- TXNRD1 (thioredoxin reductase 1)
- UCHL1 (ubiquitin C-terminal hydrolase L1)
- VAT1 (vesicle amine transport 1)
- WASHC4 (WASH complex subunit 4)
- YWHAZ (tyrosine 3-monooxygenase/tryptophan 5-monooxygenase activation protein zeta)
- ZBTB35 (zinc finger and BTB domain containing 35)
- ZFP36 (ZFP36 zinc finger CCCH-type)

Down-regulated or lower (59):
- NIP7 (nucleolar pre-rRNA processing protein NIP7)
- SKP2 (S-phase kinase associated protein 2)
- GBP2 (guanylate binding protein 2)
- MCM10 (minichromosome maintenance 10 replication initiation factor)
- HLA-DMA (major histocompatibility complex, class II, DM alpha)
- IRAK3 (interleukin 1 receptor associated kinase 3)
- RAD51AP1 (RAD51 associated protein 1)
- POLE2 (DNA polymerase epsilon 2, accessory subunit)
- AQP3 (aquaporin 3 (Gill blood group))
- DRAM1 (DNA damage regulated autophagy modulator 1)
- MOK (MOK protein kinase)
- ZNF22 (zinc finger protein 22)
- KIF23 (kinesin family member 23)
- CFB (complement factor B)
- BCAT1 (branched chain amino acid transaminase 1)
- FAM30A (family with sequence similarity 30 member A)
- MAFF (MAF bZIP transcription factor F)
- GUCY1B1 (guanylate cyclase 1 soluble subunit beta 1)
- COL3A1 (collagen type III alpha 1 chain)
- PSMB8 (proteasome 20S subunit beta 8)
- LGALS3BP (galectin 3 binding protein)
- IFRD2 (interferon related developmental regulator 2)
- SERPING1 (serpin family G member 1)
- SLC5A6 (solute carrier family 5 member 6)
- PYCR1 (pyrroline-5-carboxylate reductase 1)
- COL4A1 (collagen type IV alpha 1 chain)
- SLC43A3 (solute carrier family 43 member 3)
- HSPB1 (heat shock protein family B (small) member 1)
- RPIA (ribose 5-phosphate isomerase A)
- PDHX (pyruvate dehydrogenase complex component X)
- TNS3 (tensin 3)
- OBSL1 (obscurin like cytoskeletal adaptor 1)
- PCLAF (PCNA clamp associated factor)
- JADE2 (jade family PHD finger 2)
- DAXX (death domain associated protein)
- CEACAM1 (CEA cell adhesion molecule 1)
- FMO3 (flavin containing dimethylaniline monoxygenase 3)
- HPGD (15-hydroxyprostaglandin dehydrogenase)
- TPM1 (tropomyosin 1)
- ESR1 (estrogen receptor 1)
- ACSL5 (acyl-CoA synthetase long chain family member 5)
- FKBP11 (FKBP prolyl isomerase 11)
- SNX10 (sorting nexin 10)
- KRT19 (keratin 19)
- DNA2 (DNA replication helicase/nuclease 2)
- PCOLCE (procollagen C-endopeptidase enhancer)
- RFC3 (replication factor C subunit 3)
- SLCO4A1 (solute carrier organic anion transporter family member 4A1)
- SORBS3 (sorbin and SH3 domain containing 3)
- PPP2R3C (protein phosphatase 2 regulatory subunit B''gamma)
- S100A9 (S100 calcium binding protein A9)
- SPR (sepiapterin reductase)
- TSPAN4 (tetraspanin 4)
- PRKCH (protein kinase C eta)
- COL4A2 (collagen type IV alpha 2 chain)
- IFITM3 (interferon induced transmembrane protein 3)
- IFITM2 (interferon induced transmembrane protein 2)
- OLFML3 (olfactomedin like 3)
- SLC2A5 (solute carrier family 2 member 5)
